Set: BRD-A24396574_celastrol_SKBR3_3_h_3.33_um
Species: Homo sapiens
Database: Harmonizome dataset LINCS L1000 CMAP Signatures of Differentially Expressed Genes for Small Molecules
Set type: small molecule perturbation
Association: gene-small molecule associations by differential expression of gene following small molecule perturbation
Measurement: gene expression by L1000 assay

Increased expression (108):
- CHIC2 (cysteine rich hydrophobic domain 2)
- FNBP1L (formin binding protein 1 like)
- HSPD1 (heat shock protein family D (Hsp60) member 1)
- TBC1D31 (TBC1 domain family member 31)
- HSPA2 (heat shock protein family A (Hsp70) member 2)
- TRAF5 (TNF receptor associated factor 5)
- ARID4B (AT-rich interaction domain 4B)
- HSPA6 (heat shock protein family A (Hsp70) member 6)
- CD247 (CD247 molecule)
- CHAC1 (ChaC glutathione specific gamma-glutamylcyclotransferase 1)
- GATA2 (GATA binding protein 2)
- WEE1 (WEE1 G2 checkpoint kinase)
- ATF3 (activating transcription factor 3)
- JUNB (JunB proto-oncogene, AP-1 transcription factor subunit)
- ADAMTS1 (ADAM metallopeptidase with thrombospondin type 1 motif 1)
- ETS2 (ETS proto-oncogene 2, transcription factor)
- BHLHE40 (basic helix-loop-helix family member e40)
- NR4A1 (nuclear receptor subfamily 4 group A member 1)
- MCL1 (MCL1 apoptosis regulator, BCL2 family member)
- HSPA1A (heat shock protein family A (Hsp70) member 1A)
- NRIP1 (nuclear receptor interacting protein 1)
- DNAJA1 (DnaJ heat shock protein family (Hsp40) member A1)
- SLC2A3 (solute carrier family 2 member 3)
- DDX17 (DEAD-box helicase 17)
- TICAM1 (TIR domain containing adaptor molecule 1)
- TRBC1 (T cell receptor beta constant 1)
- CTH (cystathionine gamma-lyase)
- DNAJB2 (DnaJ heat shock protein family (Hsp40) member B2)
- ID3 (inhibitor of DNA binding 3)
- MTF2 (metal response element binding transcription factor 2)
- DDIT3 (DNA damage inducible transcript 3)
- FYB1 (FYN binding protein 1)
- EDN1 (endothelin 1)
- MYC (MYC proto-oncogene, bHLH transcription factor)
- IFI27 (interferon alpha inducible protein 27)
- NR4A3 (nuclear receptor subfamily 4 group A member 3)
- IER3 (immediate early response 3)
- FOS (Fos proto-oncogene, AP-1 transcription factor subunit)
- TBX3 (T-box transcription factor 3)
- CD8A (CD8 subunit alpha)
- MAFF (MAF bZIP transcription factor F)
- MAFB (MAF bZIP transcription factor B)
- EGR1 (early growth response 1)
- NEAT1 (nuclear paraspeckle assembly transcript 1)
- HSPH1 (heat shock protein family H (Hsp110) member 1)
- TESC (tescalcin)
- FOSL1 (FOS like 1, AP-1 transcription factor subunit)
- HSPB1 (heat shock protein family B (small) member 1)
- DNAJB1 (DnaJ heat shock protein family (Hsp40) member B1)
- TIPARP (TCDD inducible poly(ADP-ribose) polymerase)
- ADM (adrenomedullin)
- DUSP1 (dual specificity phosphatase 1)
- PDGFA (platelet derived growth factor subunit A)
- GADD45B (growth arrest and DNA damage inducible beta)
- ABCB1 (ATP binding cassette subfamily B member 1)
- DUSP2 (dual specificity phosphatase 2)
- ZFP36 (ZFP36 zinc finger CCCH-type)
- ID1 (inhibitor of DNA binding 1)
- BAG3 (BAG cochaperone 3)
- HBEGF (heparin binding EGF like growth factor)
- ITK (IL2 inducible T cell kinase)
- RND3 (Rho family GTPase 3)
- PTPN12 (protein tyrosine phosphatase non-receptor type 12)
- CHORDC1 (cysteine and histidine rich domain containing 1)
- VEGFA (vascular endothelial growth factor A)
- NFIL3 (nuclear factor, interleukin 3 regulated)
- HSPB8 (heat shock protein family B (small) member 8)
- TCF7L2 (transcription factor 7 like 2)
- PPBP (pro-platelet basic protein)
- GEM (GTP binding protein overexpressed in skeletal muscle)
- SLC20A1 (solute carrier family 20 member 1)
- DDIT4 (DNA damage inducible transcript 4)
- HES1 (hes family bHLH transcription factor 1)
- ZNF281 (zinc finger protein 281)
- CDKN1A (cyclin dependent kinase inhibitor 1A)
- ZFAND5 (zinc finger AN1-type containing 5)
- NR4A2 (nuclear receptor subfamily 4 group A member 2)
- HOXC6 (homeobox C6)
- DUSP5 (dual specificity phosphatase 5)
- PRF1 (perforin 1)
- RAMP1 (receptor activity modifying protein 1)
- GATA3 (GATA binding protein 3)
- BAMBI (BMP and activin membrane bound inhibitor)
- BCL3 (BCL3 transcription coactivator)
- TCEAL9 (transcription elongation factor A like 9)
- CD55 (CD55 molecule (Cromer blood group))
- HMOX1 (heme oxygenase 1)
- LEF1 (lymphoid enhancer binding factor 1)
- NET1 (neuroepithelial cell transforming 1)
- TES (testin LIM domain protein)
- H1-0 (H1.0 linker histone)
- RND1 (Rho family GTPase 1)
- CCN1 (cellular communication network factor 1)
- JMJD6 (jumonji domain containing 6, arginine demethylase and lysine hydroxylase)
- IER2 (immediate early response 2)
- RAD23B (RAD23 nucleotide excision repair protein B)
- KLF4 (KLF transcription factor 4)
- RHOB (ras homolog family member B)
- CMAHP (cytidine monophospho-N-acetylneuraminic acid hydroxylase, pseudogene)
- SPP1 (secreted phosphoprotein 1)
- ID2 (inhibitor of DNA binding 2)
- RGS1 (regulator of G protein signaling 1)
- DNAJB4 (DnaJ heat shock protein family (Hsp40) member B4)
- GDF15 (growth differentiation factor 15)
- 1060P11.3
- EGR3 (early growth response 3)
- PRRC2C (proline rich coiled-coil 2C)
- PELI1 (pellino E3 ubiquitin protein ligase 1)

Decreased expression (57):
AGTR1 ALCAM ALOX5AP ANXA3 ARMCX2 C3 CA2 CAPG CASP10 CD24 CD74 CHRDL1 CHST15 CLDN8 CPA3 CSGALNACT1 CTSS CX3CL1 CYBA DEFB1 DHCR24 DLK1 DNAJC15 EREG FST
GJA1 GPRC5B GPX3 HLA-B KCTD14 KRT23 LCN2 LGALS3BP LTF MYOF PCNA PDXK PEG10 PEG3 PTPRK PUF60 RAB11FIP1 S100A6 S100A7 SCNN1A SDC2 SEPHS1 SLPI SORL1 SPON1
TACSTD2 TF TNIP1 TNNT1 TNS3 TUBB6 YME1L1
